# Gatifloxacin-770 mg/kg in Corn Oil-Rat-Heart-1d

Organism: Rattus norvegicus
Source: Enrichr library DrugMatrix
Set type: genes differentially expressed in rat or human cells and tissues after a compound
Resource: https://ntp.niehs.nih.gov/drugmatrix/

Up-regulated or higher (285):
Abcb10, Abcc1, Abcc4, Abi1, Abtb2, Acsl1, Acta2, Adam15, Adamts1, Add3, Adgre5, Adipor2, Adora3, Ahdc1, Ak3, Alcam, Anp32a, Aoc3, Apoa1, Arhgef12, Arid1b, Atp1b1, Atp2b1, Atp5mc3, Atp6v1c1,
Baat, Banf1, Bckdhb, Bcr, Bmpr1a, Bmpr2, Brd2, Brpf1, Cacna2d1, Camk2g, Capn15, Casq2, Cavin1, Ccdc86, Ccl2, Ccnd2, Ccng1, Ccnt2, Cd36, Cd47, Cdc42, Cdc50a, Cdh13, Cdh17, Cdk19,
Chd4, Chst10, Cipc, Cisd1, Cisd2, Ckm, Clcc1, Clcn1, Clic2, Clp1, Cnot7, Col5a1, Copz1, Cox17, Cpd, Cpne3, Creg1, Csde1, Cul3, Cul5, Cxxc5, Cyp26b1, Cyp51, Daam1, Dcn,
Ddx24, Ddx6, Desi2, Dlgap4, Dnajb9, Dusp7, Ednrb, Efnb3, Efr3a, Ehd4, Eif3a, Emc10, Enpp1, Enpp2, Epcam, Eps8, Etf1, Fabp1, Fabp2, Fitm2, Fos, Fyttd1, Gadd45a, Galnt2, Gapvd1,
Gatad2a, Gda, Ghdc, Glod5, Glul, Gnao1, Gpatch8, Gpc1, Gpcpd1, Gsta2, Gstp1, Hacd2, Hand1, Hectd1, Hip1, Hipk2, Hmga2, Homer2, Hrg, Hspa5, Igfbp5, Il6st, Inhbe, Inpp4b, Ints13,
Irf2bpl, Isg20l1, Itm2c, Jade1, Kcnk3, Kdm5b, Klf4, Klf6, Klf7, Klf9, Kmt5a, Kpnb1, Lamp2, Laptm4b, Ldb3, Lman1, Lmcd1, Lmod2, Lrp6, Lsm5, Lypla2, Maf, Magt1, Map3k12, Med1,
Mef2a, Mgat3, Mknk1, Mmp2, Mpp1, Mrpl16, Mrpl18, Mrpl43, Mrpl45, Mrps5, Msi2, Msl2, Mtdh, Mtmr9, Mxd4, Myadml2, Mylk3, Myo9b, Mypn, Ndufb11, Nf1, Nfib, Nlgn2, Npm1, Nt5e,
Oxr1, P4ha1, P4ha2, Palm2akap2, Papola, Pcmtd2, Pdia3, Pdk4, Pdlim5, Pecr, Pgap6, Plpp3, PMF31, Popdc2, Ppargc1a, Ppp2r5c, Ppp3ca, Prap1, Prkaa2, Prkar2a, Psma4, Psmd4, Pum1, Pxmp4, Qki,
Rab12, Rab8b, Rabl6, Rai14, Rasa1, Rbsn, Rcor1, Rgs4, Rgs5, Rhoa, Rims1, Rnf166, Rock2, Rpl23, Rpl6, Rpp14, Rps19, Rrad, Rraga, RT1-Da, Rtn4, Samm50, Sars1, Sc5d, Scn4a,
Scn7a, Secisbp2l, Selenow, Sert1, Sertad2, Slc25a4, Slc4a4, Slc7a9, Slk, Smtn, Socs2, Sorbs2, Spop, Srrm2, Stat3, Stt3b, Dst, Synj2, Tacr1, Tcf4, Tcp1, Thada, Tmed7, Tmem256, Tmem80,
Tnrc6a, Tns1, Tob2, Top1, Tor1aip1, Tpp1, Trappc5, Trib1, Trio, Trrap, Tsc22d2, Tsc22d4, Tsn, Ttc28, Ttn, Txlnb, Txnip, Ube2b, Ube2g1, Ube2g2, Usp2, Utp3, Utrn, Vapb, Vps51,
Wbp1l, Wdfy1, Wdr37, Wipf1, Xirp1, Ybx1, Yme1l1, Zbtb7a, Zeb1, Zranb2

Down-regulated or lower (315):
Acaa2, Acadl, Acads, Acadvl, Acot13, Acss2, Acta1, Actn2, Adprhl1, Akr1a1, Akt1, Akt2, Alas1, Aldh6a1, Amfr, Ankrd10, Ankrd13c, Ap2m1, Apoo, Araf, Arhgap21, Arid2, Arl2bp, Arl8b, Atp5f1a,
Atp5f1c, Atp5f1d, Atp5mc1, Atp5mc2, Atp5mf, Atp5pb, Atp5po, Atp6v1f, Bola3, Bri3, Btbd1, Btf3, C1qbp, C20h6orf136, C7h8orf82, Calm2, Calm3, Cav1, Cd74, Cdv3l1, Chchd3, Chpt1, Churc1, Cidea, Clns1a,
Clpx, Cltc, Cnppd1, Coa5, Col4a1, Col4a5, Col6a1, Col6a3, Coq3, Cox19, Cox5a, Cox6a2, Cox7b, Cox8b, Cpt1b, Cpt2, Crat, Cryab, Cs, Csrp3, Cstb, Ctbp1, Ctla2a, Cyb5a, Cycs,
Decr1, Dennd2b, Dennd5a, Dlat, Dnaja2, Dnpep, Dpagt1, Dusp3, Dynll1, Eci3, Eef1b2, Eef1g, Eif3h, Eln, Etfb, Fabp4, Fam162a, Fbxw5, Fh, Fhl1, Fhl2, Flna, Fmc1, G0s2, Gnb1,
Gpr21, Gpx3, Grn, Guk1, Gypc, Habp4, Hacd1, Hadhb, Hcfc1r1, Hdip1, Hhatl, Hk1, Hmgb1, Hmgn1, Hnrnpk, Hrc, Hsbp1, Hspb6, Hspe1, Ibsp, Idh3g, Ifngr1, Itgb1bp2, Kdelr2, Kgd4,
Khk, Kiaa1191, Klc1, Kmt2b, Lamb1, Lamtor1, Ldaf1, Ldha, Ldhal1, Ldhb, Lgals1, Lhfpl6, Lix1l, LOC685548, Lrpprc, Ltap1, Ltbp4, Luc7l2, Lypla1, Macrod1, Man1c1, Mavs, Mcrip2, Mdh1, Mdh2,
Memo1, Mfn2, Mgp, Miga2, Mpc1, Mrfap1, Mrpl15, Mrpl17, Mrps14, Mrps16, Mrps23, Mrps30, Mrps35, Mrps9, Msrb1, Mtx2, Myadm, Mybpc3, Myh9, Myl3, Nap1l4, Ndfip1, Ndufa10l1, Ndufa3, Ndufa5,
Ndufaf3, Ndufaf8, Ndufb5, Ndufb7, Ndufb8, Ndufs2, Ndufs6, Ndufs7, Ndufv2, Nek7, Nexn, Nme2, Nnt, Nptn, Nrep, Nudt3, Ola1, Oxa1l, Pacc1, Pcbp1, Pde4dip, Pdlim1, Pdp1, Pgam1, Pgk1,
Pitpnb, Plec, Pln, Plpp7, Pole4, Polr2f, Ppif, Ppp1cb, Ppp1r14c, Ppp2r1b, Prdx1, Prdx2, Prkar1a, Prph, Psma2, Psmb3, Psmb4, Psmd6, Psme1, Ptp4a3, Ptpn11, Pxdn, Pxmp2, Rack1, Raly,
Ran, Rangrf, Rbbp7, Rbis, Rbm39, Retreg1, Retsat, RGD1561181, Rnf19a, Rpl10, Rpl12, Rpl29, Rpl32, Rpl35a, Rpl39, Rps10, Rps11, Rps15, Rps17, Rps20, Rps3a, Rps5, Rps6, Rps8, Rpsa,
Rreb1, Sdcbp, Sdf4, Sdhb, Sdhd, Selenof, Septin2, Sh3bgr, Shank3, Slain2, Slc12a7, Slc25a3, Slc38a2, Slc4a1ap, Smad5, Smim7, Smpd1, Snx3, Son, Sorbs1, Sparc, Sparcl1, Spink8, Sptbn1, St3gal5,
Stard7, Sub1, Suclg1, Sulf2, Sult1e1, Tagln2, Tbca, Tfrc, Tgm2, Tgoln2, Timm10, Tln1, Tmem14c, Tmem50a, Tmem82, Tnni3, Tpm1, Tpt1, Trak1, Trak2, Tsc22d1, Tspan12, Tspan3, Ucp2, Ugp2,
Uqcrc2, Uqcrh, Usp14, Vdac3, Vegfa, Vegfb, Vim, Wdr1, Wdr13, Wdr83os, Wsb2, Ybx3, Ywhah, Zc3h15-ps3, Zfp638
